Gene list: Leflunomide-60 mg/kg in Corn Oil-Rat-Kidney-1d
Species: Rattus norvegicus
Database: Enrichr library DrugMatrix
Set type: genes differentially expressed in rat or human cells and tissues after a compound
Resource: https://ntp.niehs.nih.gov/drugmatrix/

Up-regulated or higher (336):
Mrps30, Rere, Serpini2, Aif1, Vamp5, Ier2, Banf1, Mrps35, Kmo, Ephx1, Dcn, Fmc1, Klf9, Galnt11, Scn4a, Katnbl1, Tmem51, Acsl4, Lsm5, Nipsnap1, Slc39a8, Atf3, Tbca, Vps29, Idh3g,
Manba, Mccc1, Lage3, Uqcrc2, Rps19, Odc1, Col4a1, Asxl1, Hoga1, Ciapin1, Ndufb8, Ugdh, Trir, Gadd45a, Tmem50a, Psma1, Rps5, Atp1b1, UGT1A6, Guk1, Septin4, Slc7a12, Ldhb, Ppfia4, Ppp1r1b,
Nlgn2, Glul, Baz1b, Lypla2, Hao2, Dzip3, Apoe, Pnrc1, Akr7a3, Ankrd13c, Cryab, Klf4, Rnasek, Pmp22, Ptcd3, Pgcka1, Jun, Ndel1, Rfk, Mdh2, Dapk1, Kgd4, Retsat, Gem, Mgat3,
Gldc, Selenbp1, Pecr, Plpbp, Cltrn, Ephx2, Tardbp, Tmbim6, Uap1l1, Prpsap2, Acaa2, Esd, Ndufa5, Vps51, Sephs2, Chmp5, Ttyh3, Acadvl, Tent4b, Coq7, RGD1561181, Fh, Cpq, Rpl10a, Ak3,
Mmp2, Kansl2, Paxx, Tspan12, Atp6ap2, Mrfap1, Hk1, Gstt3, Usp2, Lrpap1, Slc4a4, Hmgb2, Pum2, Mterf4, Zfp36l1, Csde1, Smc3, Acsm2, Psmd6, Ssna1, Timm8a1, Gstp1, Ppif, Bhlhe41, Rps20,
Pxmp4, Slc25a45, Rap1gap, Pnpla2, Cd63, Rbm39, Atp5pb, H1f0, Me1, Gclm, Snrnp27, Gars1, Ndufa3, Pccb, Eln, Baat, Mavs, Plpp3, Sostdc1, Shmt2, Gpm6a, Adamts1, Vmp1, Micos10, Palm2akap2,
Popdc2, Use1, Smad5, Chst10, Gnpnat1, Gpx2, Rai14, St3gal6, Sik1, Bcap31, Ndufb5, Glyatl2, Ndufs2, Sod1, Smim8, Ppp1r1a, G0s2, Ndufb11, Mrps5, Btg2, Jade1, Polr2g, Araf, Acox1, Vdac2,
Capn15, Bmp4, Psma5, Fads1, Kmt2b, Rpl6, Ibsp, Nqo1, Thap4, Arid2, Per1, Id1, Timm23, Iah1, Slc22a5, Cebpd, Rps6, Clcn1, Pgap6, Eps8, Hrg, Tacr1, Slc2a2, Snx3, Hddc3,
Nat8f3, Mlycd, Pyroxd2, Acyp1, Tceal9, Dhtkd1, Cdv3l1, Adora3, Spry1, Stard7, Dusp2, Cyb5b, Faap24, Pdk2, Cubn, Calm2, Sdcbp, Zfp36l2, Papss1, Zfp36, Wdfy1, Ppargc1a, Bud31, Fos, Hmga2,
Pck1, Tpp1, Npm1, Cmpk1, Tmem252, Igfbp3, Slc3a2, Tpd52l2, Sert1, Dio1, Nprl2, Decr1, Txnip, Egr1, Sparc, Med1, Zc3h15-ps3, Cnpy3, Cyp4a8, Rpl23, Trappc13, Taf4, Plpp6, Dst, Pabir1,
Cyp1a1, Slc17a5, Tomm22, Gsr, Rnf5, Pigr, Rbp1, Wls, Usp33, Inhbe, Nptxr, Spp1, Slc6a13, Atp6v1f, Prdx2, Usp21, Glod5, Nupr1, Usp5, Arl15, Mbtps1, Slc25a3, Echs1, Dusp5, Ripk4,
Prdx1, Pkd2, Pbld1, Kti12, Hibadh, B3GNT1, Glmp, Atp5po, Rraga, Kcna2, Nme2, Apcs, Ivns1abp, Rheb, Osgin1, Sars1, Tmt1a, Stradb, Ghdc, Crym, Irf2bpl, Psma6, C1qbp, Ndufs7, Tpt1,
Cdo1, Ciao2b, Junb, Atp5mc3, Hmgn1, Tubb4b, Slc3a1, Nfe2l2, Mpc1, Rps8, RGD1564906, Snw1, Cd74, Ccl6, Depp1, Shb, Dgkg, Hspa8, Cdc42, Maf, Ddit4l, Rad23b, Kmt5c, Rnf128, Abcc4,
Pttg1ip, Ces1c, Slc25a25, Spp2, Snrpel1, Sub1, Adh1c, Vegfa, Atp6v1c1, Pcmtd2, F3

Down-regulated or lower (264):
Serf2, Mtch2, Atp5f1c, Clta, Hdac6, PTHR1, Flna, Uso1, Ybx3, Gatm, Psmb4, Bri3, Lactb2, Prss8, Cotl1, Brox, Nudt16l1, Tollip, Fbp1, Hmgb1, Bsg, RT1-Da, Pacsin2, Rida, Psph,
Atp5f1a, Rab29, Lypla1, Nlrp6, C18h18orf32, Snx5, Sertad1, Pcyt1a, Hsd11b2, Pdzd11, Pgrmc1, Cyb5a, Dusp7, Umod, Ppa1, Ctsl, Plac8, Ldhd, Dpp4, Fth1, Dnttip2, Nrep, Crtap, Selenop, Slc6a8,
Rbpms2, Thnsl2, Sdhd, Aifm1, Pdcd6ip, Eif2s1, Rab17, Stmn1, Manbal, Btf3, Rpl32, Slc6a18, Septin9, Rin2, Stmp1, Ran, Tgm2, Bex3, Gucy1b2, Wbp1l, Fibp, Puf60, Alas2, Bnip3l, Gclc,
Folr1, Eif4g2, Ggh, Slc16a1, Rpl12, Fahd2a, Vdac3, S100a4, Hadh, Setd3, Cxcl12, Pnp, Psmd4, Cndp1, Slc22a2, Yrdc, Ehd1, Nomo1, Txn1, Septin2, Nap1l4, Cisd1, Tgoln2, Snn, Scrn2,
Slc22a1, Dync1i2, Bmal1, Hacl1, Gatad1, Kiaa1191, Klk1b3, Hnrnpk, Ezr, Itm2c, Ltap1, Rbis, Lamtor3, Aldh6a1, Pfdn5, Haao, Tmem11, Slc22a18, Bkgd, Sec11a, Dusp3, Eef1b2, Tprg1l, Igsf11, Perp,
Fbh1, Oplah, Aadat, Calml4, Gamt, Wdr1, Acadl, LOC103690178, Mgst1, Tst, Akr1a1, Atp6v1a, Defb1, Cmtr1, Agxt2, Dus1l, Xylb, Gc, Psat1, Tmpo, Bckdhb, Apoo, Cstb, Fam20c, Nit1,
Gnb1, Map4k3, Acss2, Dpp7, Prph, Calb1, Cpt1a, Emc3, Sephs1, Pah, Msrb1, Immt, Acly, Fbxw5, Stt3b, Gpx3, Psmb3, Nid2, Ybx1, Clpx, Khk, Pts, Mrpl16, Fam120a, Etfb,
Park7, Sesn1, Psenen, Ncbp1, Mgat4b, Mif, Slc2a5, Calm3, Cmbl, Egf, Eef2, Ninj1, Kifc1, Pacc1, Anpep, Atp6v0e2, Tln1, Slc35b4, Tagln2, Ldhal1, Nnt, Shisa5, Igfbp5, Hadhb, Sumo3,
Anp32a, Slc27a2, Macrod1, Rpl39, Upb1, Ren, Comt, Synj1, Sult1c2a, Lyz2, Gsta2, G3bp2, Fam98a, Pth2r, Acy1, Aspa, Tmem14c, Ndrg1, Ethe1, Prelid1, Rpsa, P4hb, Gabarap, Vkorc1, Cycs,
Galm, Uqcrh, Slc19a1, Ppp1ca, Tpcn1, Kdelr1, Glb1, Scnm1, Lamp1, Samm50, Inmt, Cox7b, Ivd, Id2, Mrps7, Lgals8, Rbpms, Pgam1, Cpeb4, Tm9sf1, Fbxo22, Epcam, Echdc2, Slco1a8, Abhd14b,
Ndufa10l1, Tff3, Hbs1l, Xpo1, Abhd14a, Abhd17c, Adss2, Rbm8a, Amfr, Adi1, Otud4, Cyp2e1, Map2k1, Gdi2
